# MGS116 Murine diaphragm age112d mdx v ctl PMID 14681298

Organism: Mus musculus
Source: Enrichr library SysMyo Muscle Gene Sets
Set type: genes differentially expressed in disease samples or models against controls
Resource: http://sys-myo.rhcloud.com/

Up-regulated or higher (140):
AC160982.1, Acot9, Acta2, Adam19, Ankrd1, Anxa1, Anxa4, Armcx2, Basp1, Bbln, Bcl2a1a, Bex1, Bgn, Blnk, C1qa, C1qb, C1qc, C1qtnf3, Cacng1, Capg, Capn6, Ccl2, Ccr2, Ccr5, Cd52,
Cd53, Cd68, Cd72, Cdh15, Cdk14, Cdkn1a, Cdkn1c, Chrnb1, Chrng, Clic1, Cnn3, Col1a1, Col1a2, Col3a1, Col5a2, Col6a2, Col6a3, Col8a1, Csrp3, Cstb, Ctsa, Ctss, Ctsz, Cxcl9, Cyba,
Dynll1, Erp29, Faap20, Fap, Fcgr2b, Fst, Fstl1, Gamt, Gatm, Gusb, H2-Aa, Hexa, Ifi30, Igf2, Il13ra1, Kdelr3, Laptm5, LGALS3TGFBI, Lgmn, Lilrb4b, Lsp1, Lum, Ly86, Lyz2, Maged2,
Marcks, Matn2, Mest, Mfap4, Mfap5, Mgp, Mmp12, Mmp3, Mpeg1, Mt2, Mvp, Mybph, Myf5, MYH3EVI2A, Myh8, Myl4, Myod1, Myog, Myom2, Nes, Nop58, Otulinl, Pdk3, Pdlim3, Peg3,
Plac8, Plagl1, Pld4, Postn, Psat1, Psmb8, Ptprc, Rab31, Rasa3, Rbp1, Rpl13a, Rrad, Runx1, S100a4, Sap30, Serpinb6a, Sgpl1, Spp1, Slc66a3, Socs3, Sox11, Spg21, Tceal9, Tfpi2, Tgif1,
Timp1, Tmsb10, Tmsb10b, Tnc, Tnnt2, Lcp1, Tuba1a, Tuba1c, Tubb2a, Tubb5, Tubb6, Tyrobp, Ugcg, Vcam1, Zfp568

Study: PMID:14681298
